Set: LJP006 SKBR3 3H-sirolimus-10
Species: Homo sapiens
Database: Enrichr library LINCS L1000 Chem Pert
Set type: genes differentially expressed after treatment with a drug or compound
Resource: https://clue.io/

Up-regulated or higher (25):
- APOBEC3B (apolipoprotein B mRNA editing enzyme catalytic subunit 3B)
- CST3 (cystatin C)
- CTSZ (cathepsin Z)
- DNAJB1 (DnaJ heat shock protein family (Hsp40) member B1)
- DUSP2 (dual specificity phosphatase 2)
- DUSP5 (dual specificity phosphatase 5)
- EIF4B (eukaryotic translation initiation factor 4B)
- HLA-DQA1 (major histocompatibility complex, class II, DQ alpha 1)
- HMOX1 (heme oxygenase 1)
- HSPA6 (heat shock protein family A (Hsp70) member 6)
- IGFBP7 (insulin like growth factor binding protein 7)
- KLF4 (KLF transcription factor 4)
- MAFB (MAF bZIP transcription factor B)
- MAFF (MAF bZIP transcription factor F)
- ME1 (malic enzyme 1)
- NEAT1 (nuclear paraspeckle assembly transcript 1)
- PDLIM5 (PDZ and LIM domain 5)
- PLPP3 (phospholipid phosphatase 3)
- PTGES (prostaglandin E synthase)
- PTPRM (protein tyrosine phosphatase receptor type M)
- RPS4Y1 (ribosomal protein S4 Y-linked 1)
- SRPX (sushi repeat containing protein X-linked)
- TGFBR2 (transforming growth factor beta receptor 2)
- TNFAIP3 (TNF alpha induced protein 3)
- TOB1 (transducer of ERBB2, 1)

Down-regulated or lower (33):
- ALB (albumin)
- ANXA3 (annexin A3)
- CADM1 (cell adhesion molecule 1)
- CASP10 (caspase 10)
- CCND2 (cyclin D2)
- CDH3 (cadherin 3)
- CEACAM6 (CEA cell adhesion molecule 6)
- CEACAM8 (CEA cell adhesion molecule 8)
- COL11A1 (collagen type XI alpha 1 chain)
- DAPK1 (death associated protein kinase 1)
- DEFA4 (defensin alpha 4)
- F2RL1 (F2R like trypsin receptor 1)
- GNA15 (G protein subunit alpha 15)
- GPATCH8 (G-patch domain containing 8)
- HP (haptoglobin)
- IDO1 (indoleamine 2,3-dioxygenase 1)
- IFITM1 (interferon induced transmembrane protein 1)
- KRT14 (keratin 14)
- LCN2 (lipocalin 2)
- LPCAT1 (lysophosphatidylcholine acyltransferase 1)
- LYPD1 (LY6/PLAUR domain containing 1)
- MALL (mal, T cell differentiation protein like)
- MN1 (MN1 proto-oncogene, transcriptional regulator)
- NPY1R (neuropeptide Y receptor Y1)
- SLC2A5 (solute carrier family 2 member 5)
- SLPI (secretory leukocyte peptidase inhibitor)
- SPINK1 (serine peptidase inhibitor Kazal type 1)
- SPON1 (spondin 1)
- SPP1 (secreted phosphoprotein 1)
- TNS3 (tensin 3)
- VTCN1 (V-set domain containing T cell activation inhibitor 1)
- WT1 (WT1 transcription factor)
- ZMIZ1 (zinc finger MIZ-type containing 1)
